# CPC013 HCC515 6H-BRD-K72381041-10.0

Organism: Homo sapiens
Source: Enrichr library LINCS L1000 Chem Pert
Set type: genes differentially expressed after treatment with a drug or compound
Resource: https://clue.io/

Up-regulated or higher (134):
HTR1D, IFI44L, F3, ATIC, SLC11A2, MACF1, KCNK15, PPP2R5D, XK, WSB2, KRT5, CPOX, ARHGEF7, ESR1, PPIA, INF2, AP2S1, ITFG2, CPNE3, HAVCR1, ANXA2P1, AHCYL2, DDX31, KCNK5, PPFIBP2,
NPRL3, PRKCI, KAZN, CPM, PKLR, GOLGA2, PRCP, DPF2, LOC100499177, MYOZ2, PAN2, ARHGAP12, PDE4DIP, ITPR1, C11orf71, ADGRG1, NFATC3, NCK2, HTR3A, DIMT1, ASB4, SMC4, ULK2, NCK1, CD4,
ITGBL1, SLC25A4, EXT1, SOX11, NFIB, WNT7A, EIF2B3, INO80B, TCP10L3, BBS7, GFOD1, ADA, EIF5, IKZF1, CETN2, LRRC15, NPEPL1, SNHG20, CCND2, ATG12, EPS8, KLF9, DSN1, LILRA5, REEP4,
BAZ2A, MMP2, CSK, GNA15, CCDC30, TEX10, NPR1, TGM2, PDE6G, ZFAND5, CCDC59, ITIH3, ANXA2P2, PPAT, RRP12, CACNB2, ODAD2, IL27RA, NRP2, RPA1, PRR5, DTNA, BTN2A2, KLC2, FAM234B,
MBNL1, CMPK1, ANAPC5, PPOX, DLGAP2, IPO9, NPBWR2, EPS15, CNOT8, TLK1, CLCNKB, ANP32A, CALM1, DEPDC1, ATP1B2, SPICE1, DEFB1, ADRA1A, PTMA, PMP22, TM4SF1, JAK3, ERAP1, SIKE1, TNK2,
GYG2, IFNA14, PDLIM4, IFNA2, CCDC93, CEP97, IQGAP1, DLD, ATP6V0E1

Down-regulated or lower (85):
- EMC7 (ER membrane protein complex subunit 7)
- BRCA2 (BRCA2 DNA repair associated)
- RPAIN (RPA interacting protein)
- SAT1 (spermidine/spermine N1-acetyltransferase 1)
- CD3E (CD3 epsilon subunit of T-cell receptor complex)
- MTMR2 (myotubularin related protein 2)
- GP2 (glycoprotein 2)
- SUZ12 (SUZ12 polycomb repressive complex 2 subunit)
- TNFRSF4 (TNF receptor superfamily member 4)
- TMEM230 (transmembrane protein 230)
- APOD (apolipoprotein D)
- CNOT4 (CCR4-NOT transcription complex subunit 4)
- ALDH3A2 (aldehyde dehydrogenase 3 family member A2)
- ATXN10 (ataxin 10)
- ABCF3 (ATP binding cassette subfamily F member 3)
- DNASE1L3 (deoxyribonuclease 1L3)
- EAPP (E2F associated phosphoprotein)
- BHMT2 (betaine--homocysteine S-methyltransferase 2)
- GAR1 (GAR1 ribonucleoprotein)
- ZNF862 (zinc finger protein 862)
- DPT (dermatopontin)
- FFAR2 (free fatty acid receptor 2)
- CLDN7 (claudin 7)
- BEX4 (brain expressed X-linked 4)
- DRD1 (dopamine receptor D1)
- SCP2 (sterol carrier protein 2)
- ATP2A3 (ATPase sarcoplasmic/endoplasmic reticulum Ca2+ transporting 3)
- P4HTM (prolyl 4-hydroxylase, transmembrane)
- ARL2BP (ARF like GTPase 2 binding protein)
- MYO10 (myosin X)
- APOC4 (apolipoprotein C4)
- ATRX (ATRX chromatin remodeler)
- ELN (elastin)
- CSTF1 (cleavage stimulation factor subunit 1)
- CLDN14 (claudin 14)
- ARHGAP35 (Rho GTPase activating protein 35)
- ATP2C1 (ATPase secretory pathway Ca2+ transporting 1)
- EDNRA (endothelin receptor type A)
- ZNF395 (zinc finger protein 395)
- ATXN2L (ataxin 2 like)
- OGDH (oxoglutarate dehydrogenase)
- MARK1 (microtubule affinity regulating kinase 1)
- RETREG2 (reticulophagy regulator family member 2)
- CALML5 (calmodulin like 5)
- MIIP (migration and invasion inhibitory protein)
- GPX2 (glutathione peroxidase 2)
- EXOC1 (exocyst complex component 1)
- CDC14B (cell division cycle 14B)
- RAB27A (RAB27A, member RAS oncogene family)
- CRY2 (cryptochrome circadian regulator 2)
- TXN (thioredoxin)
- DPY19L2P2 (DPY19L2 pseudogene 2)
- CDT1 (chromatin licensing and DNA replication factor 1)
- COASY (Coenzyme A synthase)
- FOS (Fos proto-oncogene, AP-1 transcription factor subunit)
- KNOP1 (lysine rich nucleolar protein 1)
- CDK16 (cyclin dependent kinase 16)
- B9D2 (B9 domain containing 2)
- CAPN1 (calpain 1)
- APMAP (adipocyte plasma membrane associated protein)
- RBPJ (recombination signal binding protein for immunoglobulin kappa J region)
- PLEKHJ1 (pleckstrin homology domain containing J1)
- HADHA (hydroxyacyl-CoA dehydrogenase trifunctional multienzyme complex subunit alpha)
- HLA-DRA (major histocompatibility complex, class II, DR alpha)
- BCAT2 (branched chain amino acid transaminase 2)
- BAX (BCL2 associated X, apoptosis regulator)
- FGA (fibrinogen alpha chain)
- SIGLEC7 (sialic acid binding Ig like lectin 7)
- ATP6V0E1 (ATPase H+ transporting V0 subunit e1)
- BDH2 (3-hydroxybutyrate dehydrogenase 2)
- SKIC8 (SKI8 subunit of superkiller complex)
- ASMT (acetylserotonin O-methyltransferase)
- CLSTN1 (calsyntenin 1)
- CRK (CRK proto-oncogene, adaptor protein)
- SLC25A16 (solute carrier family 25 member 16)
- ASH1L (ASH1 like histone lysine methyltransferase)
- ACTG1 (actin gamma 1)
- ASGR2 (asialoglycoprotein receptor 2)
- DRD3 (dopamine receptor D3)
- FAM120A (family with sequence similarity 120 member A)
- NDN (necdin, MAGE family member)
- CASP2 (caspase 2)
- PFKL (phosphofructokinase, liver type)
- MAPKBP1 (mitogen-activated protein kinase binding protein 1)
- FASTKD5 (FASTK mitochondrial RNA regulator 5)
